Organism: Homo sapiens
Source: Harmonizome dataset Carcinogenome Chemical Perturbation Carcinogenicity Signatures
Set type: small molecule perturbation
Association: gene-small molecule perturbation associations by differential expression of gene following small molecule perturbation
Measurement: gene expression by L1000 assay

Increased expression (9):
ABHD6 MAP2K5 SIRT3 CDT1 TESK1 BBOX1 WDR7 RIC8A CD1B

Decreased expression (8):
DHRS7 KRT7 ISOC1 HERPUD1 SLC35A1 GAA BTBD3 MT2A

Gene list: CRCGN015_MCF10A_48H:E11
4,4'-methylene-bis(2-methyl?aniline) 33.66 um perturbation at 48 h in MCF10A (Carcinogenome)
